Gene set: CPC019 PC3 24H-BRD-K83816656-10.0
Species: Homo sapiens
Database: Enrichr library LINCS L1000 Chem Pert
Set type: genes differentially expressed after treatment with a drug or compound
Resource: https://clue.io/

Up-regulated or higher (33):
- ASRGL1 (asparaginase and isoaspartyl peptidase 1)
- GADD45B (growth arrest and DNA damage inducible beta)
- DEFB1 (defensin beta 1)
- CTRB2 (chymotrypsinogen B2)
- ATF1 (activating transcription factor 1)
- CEBPD (CCAAT enhancer binding protein delta)
- PTK2B (protein tyrosine kinase 2 beta)
- ABI3BP (ABI family member 3 binding protein)
- HNRNPH3 (heterogeneous nuclear ribonucleoprotein H3)
- ABI2 (abl interactor 2)
- ARHGAP28 (Rho GTPase activating protein 28)
- INO80B (INO80 complex subunit B)
- EI24 (EI24 autophagy associated transmembrane protein)
- PMPCA (peptidase, mitochondrial processing subunit alpha)
- BAX (BCL2 associated X, apoptosis regulator)
- IL13RA1 (interleukin 13 receptor subunit alpha 1)
- GAPDH (glyceraldehyde-3-phosphate dehydrogenase)
- ATP6V0C (ATPase H+ transporting V0 subunit c)
- ARHGAP19 (Rho GTPase activating protein 19)
- SMC1A (structural maintenance of chromosomes 1A)
- ADH5 (alcohol dehydrogenase 5 (class III), chi polypeptide)
- ST3GAL6 (ST3 beta-galactoside alpha-2,3-sialyltransferase 6)
- NOS3 (nitric oxide synthase 3)
- BCR (BCR activator of RhoGEF and GTPase)
- CYP2W1 (cytochrome P450 family 2 subfamily W member 1)
- CLDN7 (claudin 7)
- ERLIN1 (ER lipid raft associated 1)
- SNCA (synuclein alpha)
- ITGBL1 (integrin subunit beta like 1)
- AAGAB (alpha and gamma adaptin binding protein)
- ULK2 (unc-51 like autophagy activating kinase 2)
- APOE (apolipoprotein E)
- ESR1 (estrogen receptor 1)

Down-regulated or lower (33):
- CNOT4 (CCR4-NOT transcription complex subunit 4)
- EXTL3 (exostosin like glycosyltransferase 3)
- ALDOA (aldolase, fructose-bisphosphate A)
- CLEC2B (C-type lectin domain family 2 member B)
- ENSA (endosulfine alpha)
- JMJD6 (jumonji domain containing 6, arginine demethylase and lysine hydroxylase)
- CES3 (carboxylesterase 3)
- CDT1 (chromatin licensing and DNA replication factor 1)
- CYB561 (cytochrome b561)
- ATP6V1D (ATPase H+ transporting V1 subunit D)
- MYL4 (myosin light chain 4)
- CASP3 (caspase 3)
- ANKRD36BP2 (ankyrin repeat domain 36B pseudogene 2)
- CTTN (cortactin)
- GRAMD4 (GRAM domain containing 4)
- CLEC1B (C-type lectin domain family 1 member B)
- LPCAT4 (lysophosphatidylcholine acyltransferase 4)
- TXNDC9 (thioredoxin domain containing 9)
- CCNP (cyclin P)
- EED (embryonic ectoderm development)
- CNR1 (cannabinoid receptor 1)
- IKBKB (inhibitor of nuclear factor kappa B kinase subunit beta)
- COASY (Coenzyme A synthase)
- ATP8B4 (ATPase phospholipid transporting 8B4 (putative))
- CENPA (centromere protein A)
- EIF4A1 (eukaryotic translation initiation factor 4A1)
- GUCY1A2 (guanylate cyclase 1 soluble subunit alpha 2)
- TIMM17B (translocase of inner mitochondrial membrane 17B)
- DUSP3 (dual specificity phosphatase 3)
- BZW1 (basic leucine zipper and W2 domains 1)
- BCL2L1 (BCL2 like 1)
- STAT5B (signal transducer and activator of transcription 5B)
- COA1 (cytochrome c oxidase assembly factor 1)
